Gene list: Amsacrine_Hs 766T
Species: Homo sapiens
Database: Harmonizome dataset Tahoe Therapeutics Tahoe 100M Perturbation Atlas
Description: Amsacrine perturbation in Hs 766T cell line (Tahoe Therapeutics)
Set type: drug perturbation
Association: gene-drug perturbation associations by differential expression of gene following drug perturbation
Measurement: gene expression by RNA-seq

Increased expression (100):
- LMO7 (LIM domain 7)
- PLEC (plectin)
- CD55 (CD55 molecule (Cromer blood group))
- SLC35F3 (solute carrier family 35 member F3)
- PDE4D (phosphodiesterase 4D)
- AHNAK (AHNAK nucleoprotein)
- PDLIM5 (PDZ and LIM domain 5)
- IL1RAPL1 (interleukin 1 receptor accessory protein like 1)
- INTS6 (integrator complex subunit 6)
- PALM2AKAP2 (PALM2 and AKAP2 fusion)
- DST (dystonin)
- HERC4 (HECT and RLD domain containing E3 ubiquitin protein ligase 4)
- MACF1 (microtubule actin crosslinking factor 1)
- HMGA2 (high mobility group AT-hook 2)
- KCNMA1 (potassium calcium-activated channel subfamily M alpha 1)
- ANO1 (anoctamin 1)
- HIVEP2 (HIVEP zinc finger 2)
- HIVEP3 (HIVEP zinc finger 3)
- PTK2 (protein tyrosine kinase 2)
- BCAR3 (BCAR3 adaptor protein, NSP family member)
- RABGAP1L (RAB GTPase activating protein 1 like)
- HSPG2 (heparan sulfate proteoglycan 2)
- EFNA5 (ephrin A5)
- GBE1 (1,4-alpha-glucan branching enzyme 1)
- RNF217 (ring finger protein 217)
- SULF2 (sulfatase 2)
- EXOC4 (exocyst complex component 4)
- RASAL2 (RAS protein activator like 2)
- MEGF6 (multiple EGF like domains 6)
- DPYD (dihydropyrimidine dehydrogenase)
- EGFR (epidermal growth factor receptor)
- AMOTL1 (angiomotin like 1)
- FTH1 (ferritin heavy chain 1)
- PALLD (palladin, cytoskeletal associated protein)
- PSD3 (pleckstrin and Sec7 domain containing 3)
- MECOM (MDS1 and EVI1 complex locus)
- TGM2 (transglutaminase 2)
- UTRN (utrophin)
- AKAP13 (A-kinase anchoring protein 13)
- SOD2 (superoxide dismutase 2)
- DGKH (diacylglycerol kinase eta)
- ST3GAL6 (ST3 beta-galactoside alpha-2,3-sialyltransferase 6)
- TNS3 (tensin 3)
- RAD51B (RAD51 paralog B)
- AOPEP (aminopeptidase O (putative))
- IMMP2L (inner mitochondrial membrane peptidase subunit 2)
- TRIO (trio Rho guanine nucleotide exchange factor)
- ITGB4 (integrin subunit beta 4)
- DOCK5 (dedicator of cytokinesis 5)
- THSD4 (thrombospondin type 1 domain containing 4)
- RERE (arginine-glutamic acid dipeptide repeats)
- CSMD2 (CUB and Sushi multiple domains 2)
- AGAP1 (ArfGAP with GTPase domain, ankyrin repeat and PH domain 1)
- ABTB2 (ankyrin repeat and BTB domain containing 2)
- ATXN1 (ataxin 1)
- INPP4B (inositol polyphosphate-4-phosphatase type II B)
- KLF5 (KLF transcription factor 5)
- AHNAK2 (AHNAK nucleoprotein 2)
- MTAP (methylthioadenosine phosphorylase)
- TSC22D1 (TSC22 domain family member 1)
- CUX1 (cut like homeobox 1)
- ASPH (aspartate beta-hydroxylase)
- ITGB8 (integrin subunit beta 8)
- PLXNA2 (plexin A2)
- SEMA3C (semaphorin 3C)
- ZSWIM6 (zinc finger SWIM-type containing 6)
- PEAK1 (pseudopodium enriched atypical kinase 1)
- EXT1 (exostosin glycosyltransferase 1)
- CTBP2 (C-terminal binding protein 2)
- SLC5A3 (solute carrier family 5 member 3)
- SMAD3 (SMAD family member 3)
- FLNA (filamin A)
- TBC1D8 (TBC1 domain family member 8)
- BRIP1 (BRCA1 interacting DNA helicase 1)
- ABL2 (ABL proto-oncogene 2, non-receptor tyrosine kinase)
- CDH11 (cadherin 11)
- PRSS23 (serine protease 23)
- MAML3 (mastermind like transcriptional coactivator 3)
- HIVEP1 (HIVEP zinc finger 1)
- SVIL (supervillin)
- SLCO1B3-SLCO1B7 (SLCO1B3-SLCO1B7 readthrough)
- DDX60L (DExD/H-box 60 like)
- TRAPPC9 (trafficking protein particle complex subunit 9)
- ZMIZ1 (zinc finger MIZ-type containing 1)
- ASAP2 (ArfGAP with SH3 domain, ankyrin repeat and PH domain 2)
- EIF4G3 (eukaryotic translation initiation factor 4 gamma 3)
- NCOR2 (nuclear receptor corepressor 2)
- SMYD3 (SET and MYND domain containing 3)
- DPYSL2 (dihydropyrimidinase like 2)
- CNTNAP3 (contactin associated protein family member 3)
- ZC3H12C (zinc finger CCCH-type containing 12C)
- ITPR3 (inositol 1,4,5-trisphosphate receptor type 3)
- GRAMD1B (GRAM domain containing 1B)
- LRRC8C (leucine rich repeat containing 8 VRAC subunit C)
- HDAC9 (histone deacetylase 9)
- PLS3 (plastin 3)
- BCR (BCR activator of RhoGEF and GTPase)
- KIAA1671 (KIAA1671)
- SEMA5A (semaphorin 5A)
- PLEKHG5 (pleckstrin homology and RhoGEF domain containing G5)

Decreased expression (100):
- GAPDH (glyceraldehyde-3-phosphate dehydrogenase)
- TIMP3 (TIMP metallopeptidase inhibitor 3)
- B2M (beta-2-microglobulin)
- NDRG1 (N-myc downstream regulated 1)
- CLU (clusterin)
- PTMA (prothymosin alpha)
- MT2A (metallothionein 2A)
- TMSB10 (thymosin beta 10)
- TPT1 (tumor protein, translationally-controlled 1)
- RPS21 (ribosomal protein S21)
- RPS6 (ribosomal protein S6)
- ENO1 (enolase 1)
- RPS8 (ribosomal protein S8)
- RPLP2 (ribosomal protein lateral stalk subunit P2)
- NAMPT (nicotinamide phosphoribosyltransferase)
- TMSB4X (thymosin beta 4 X-linked)
- S100A10 (S100 calcium binding protein A10)
- GOLGA4 (golgin A4)
- PGK1 (phosphoglycerate kinase 1)
- RPS13 (ribosomal protein S13)
- LMNA (lamin A/C)
- RPL11 (ribosomal protein L11)
- HLA-B (major histocompatibility complex, class I, B)
- HSP90B1 (heat shock protein 90 beta family member 1)
- ARL6IP1 (ARL6 interacting reticulophagy regulator 1)
- FLNB (filamin B)
- EMP1 (epithelial membrane protein 1)
- NUCKS1 (nuclear casein kinase and cyclin dependent kinase substrate 1)
- IFITM3 (interferon induced transmembrane protein 3)
- RPS19 (ribosomal protein S19)
- RPLP1 (ribosomal protein lateral stalk subunit P1)
- RPS3 (ribosomal protein S3)
- LDHA (lactate dehydrogenase A)
- RPS24 (ribosomal protein S24)
- RPL23 (ribosomal protein L23)
- POTEF (POTE ankyrin domain family member F)
- S100A9 (S100 calcium binding protein A9)
- YWHAB (tyrosine 3-monooxygenase/tryptophan 5-monooxygenase activation protein beta)
- DSTN (destrin, actin depolymerizing factor)
- YBX3 (Y-box binding protein 3)
- RPL12 (ribosomal protein L12)
- RPL37 (ribosomal protein L37)
- IFITM1 (interferon induced transmembrane protein 1)
- RPS25 (ribosomal protein S25)
- RBM39 (RNA binding motif protein 39)
- KRT17 (keratin 17)
- ANLN (anillin, actin binding protein)
- FTL (ferritin light chain)
- RPL34 (ribosomal protein L34)
- EIF1 (eukaryotic translation initiation factor 1)
- NAP1L1 (nucleosome assembly protein 1 like 1)
- S100A6 (S100 calcium binding protein A6)
- RPS12 (ribosomal protein S12)
- PSMA7 (proteasome 20S subunit alpha 7)
- S100A2 (S100 calcium binding protein A2)
- TOP2A (DNA topoisomerase II alpha)
- BCL2L1 (BCL2 like 1)
- RPL35A (ribosomal protein L35a)
- RPL8 (ribosomal protein L8)
- RPL37A (ribosomal protein L37a)
- GNAS (GNAS complex locus)
- CUL4B (cullin 4B)
- RPL26 (ribosomal protein L26)
- ITGA6 (integrin subunit alpha 6)
- CANX (calnexin)
- MEF2A (myocyte enhancer factor 2A)
- CALU (calumenin)
- PKM (pyruvate kinase M1/2)
- RPL7A (ribosomal protein L7a)
- RACK1 (receptor for activated C kinase 1)
- SERINC3 (serine incorporator 3)
- RPS2 (ribosomal protein S2)
- RPLP0 (ribosomal protein lateral stalk subunit P0)
- COX4I1 (cytochrome c oxidase subunit 4I1)
- HSPA5 (heat shock protein family A (Hsp70) member 5)
- MDK (midkine)
- RPL36A (ribosomal protein L36a)
- RPL30 (ribosomal protein L30)
- PRRC2C (proline rich coiled-coil 2C)
- RPL19 (ribosomal protein L19)
- IFI6 (interferon alpha inducible protein 6)
- RPS23 (ribosomal protein S23)
- PPDPF (pancreatic progenitor cell differentiation and proliferation factor)
- ID1 (inhibitor of DNA binding 1)
- RPL32 (ribosomal protein L32)
- SH3BGRL3 (SH3 domain binding glutamate rich protein like 3)
- S100A11 (S100 calcium binding protein A11)
- SLC25A5 (solute carrier family 25 member 5)
- RPL27A (ribosomal protein L27a)
- ARFGEF2 (ARF guanine nucleotide exchange factor 2)
- KMT2E (lysine methyltransferase 2E (inactive))
- RPL5 (ribosomal protein L5)
- KTN1 (kinectin 1)
- RPL31 (ribosomal protein L31)
- RPS27A (ribosomal protein S27a)
- RPS14 (ribosomal protein S14)
- NPM1 (nucleophosmin 1)
- CD99 (CD99 molecule (Xg blood group))
- SPAG9 (sperm associated antigen 9)
- WASF2 (WASP family member 2)
